# Sequence Compare Mmtv-Pymt Dll1 GSE129198 1

Organism: Mus musculus
Source: Enrichr library RNAseq Automatic GEO Signatures Mouse
Set type: genes differentially expressed between conditions of a GEO RNA-seq study

Up-regulated or higher (250):
0610030E20Rik 2610005L07Rik 5830417I10Rik Aasdh Adcy9 Afap1 Ago1 Ago3 Akap11 Akap9 Alg10 Amer1 Amotl1 Ankhd1 Ap4e1 Apc Arhgap32 Arhgef38 Arid4a Ash1l Asxl2 Atad2b Atf7 Atf7ip Atg2b
Atl3 Atosa Atp7a Atrx Baz2a Baz2b BC005561 Bicra Bicral Birc6 Bltp1 Bod1l Brd8 Brwd1 Btbd7 Carf Cbl Ccnt2 Ccp110 Cdkl5 Celf1 Cep350 Cep85l Chd2 Chd8
Chuk Clcn3 Cntrl Cobll1 Cplane1 Cramp1 Crebbp Cwf19l2 Daam1 Ddx6 Dennd6a Dmxl1 Dst Dync1li2 Dync2h1 Eml5 Ep300 Epg5 Ercc6 Etnk1 Exph5 Fam120c Fndc3a G2e3 Gabpb2
Gcc2 Gfpt1 Gm10557 Gm15725 Gm17131 Gm17132 Gm26992 Gm28035 Gm37515 Gm42669 Gm42785 Gm5884 Gm6483 GM9864 Golgb1 Gse1 Guf1 Hectd1 Hectd4 Helz Herc1 Herc2 Hnrnph1 Hook1 Huwe1
Il15ra Ino80 Ino80d Ints2 Itpr1 Itsn2 Kat6a Kat6b Kdm2a Khnyn Kif13b Kif1b Kmt2a Kmt2c Kmt2d Kmt2e Kmt5b Krit1 L1cam Lats1 Lcor Leng8 Lmbrd2 Lmtk2 Lrba
Lrch3 Madd Magi3 Marf1 Mbnl2 Mdm4 Mdn1 Med12 Med23 Mib1 Mindy2 Mllt10 Atr Mycbp2 Mysm1 N4bp2 Nabp1 Nav3 Nbea Ncoa2 Ndst1 Nfat5 Nipbl Nktr Nos1ap
Notch1 Nr2c2 Nsd1 Ogt Parp4 Pclo Pdpk1 Pfkfb2 Phactr4 Phc3 Phf8 Phip Pikfyve Pogz Pou2f1 Prpf4b Prr14l Prrc2c Prrg4 Ralgps1 Rbm33 Rere Rfx5 Rfx7 Rnf38
Rprd2 Rps6ka5 Rreb1 Sack1b Sbno1 Senp7 Sepsecs Serinc5 Setd1b Setd5 Setd7 Shprh Slf2 Smg1 Snx29 Son Spata13 Srcap Srrm2 Sugp2 Szt2 Taf1 Tet1 Tet2 Tet3
Thoc2 Tjp1 Tlr5 Tmem245 Tmem72 Tnks Tnrc6a Tnrc6b Trip11 Trrap Tulp4 Ube4a Ubn2 Ubr1 Ubr2 Ubr3 Unc13b Uprt Usf3 Usp32 Usp45 Utrn Uvssa Vill Vps13a
Vps13b Vps13d Washc4 Wdfy2 Wnk1 Xiap Xrn1 Yipf6 Ylpm1 Zbed6 Zbtb37 Zbtb38 Zc3h4 Zdhhc17 Zdhhc21 Zfp148 Zfp169 Zfp292 Zfp445 Zfp518a Zfp609 Zfp871 Zfyve26 Zkscan7 Zmiz1

Down-regulated or lower (250):
1500009L16Rik, Acot7, Acta2, Actg2, Ahcy, Alox5ap, Anapc11, Ap2s1, Apoe, Aprt, Arf5, Arl3, Arpc3, Arpc4, Atox1, Atp5f1d, Atp5f1e, Atp5if1, B4galt2, Bcl7c, Begain, Bgn, Bola2, Brk1, Bst2,
Capzb, Ccdc124, CCL21C, Ccnd2, Cd19, Cd72, Cd74, Cers1, Chmp6, Cibar1, Ckb, Clta, Col4a1, Col4a2, Cops6, Cox5a, Cox5b, Cox6a1, Cox6c, Cox7a2, Cox8a, Cpa3, Csmd1, Ctsz, Ctu2,
Cuedc2, Cwc15, Cyba, Dact3, Dbndd2, Dclk1, Dclk3, Ddt, Ddx24, Dtnbp1, Edf1, Eef1d, Ehd1, Eif3k, Eif4a3, Eif6, Elob, Erp29, Esd, Etfb, Fads3, Fam120b, Fam162a, Fkbp1a, Frg1,
Gadd45gip1, Galk1, Gapdh, Garem2, Gimap3, Gm10243, Gm10288, GM11518, Gm13394, Gm13841, Gm7536, Gm8210, Gnl1, Gpi1, Gpr15lg, Gpx8, Gstt1, H1f10, H2-Aa, H2-Ab1, H2-M2, H2az2, Hcfc1r1, Higd1a, Hmga1,
Hras, Ifitm2, Igfbp3, Igfbp4, Ighd, Jph2, Kctd17, Klf2, Lgals1, Lingo3, Loxl3, Lrrc8c, Lsm5, Map3k10, Map7d2, Marcks, Matn2, Med29, Mif, Mrpl17, Mrpl30, Mrpl52, Mrpl58, Mt1, Mt2,
Mvb12a, Myl9, Ndufa1, Ndufa2, Ndufs4, Nenf, Niban1, Nme2, Nt5c, Obsl1, Palm, Pdcd5, Pdgfrl, Pdk3, Pfdn1, Pgam1, Pgk1, Pgls, Pla2g7, Plod1, Ppib, Praf2, Prkcsh, Psenen, Psma6,
Psmb6, Psmd4, Psme2, Rack1, Ramp3, Rasl12, Rbm42, Rce1, Rex1bd, Rgs14, Rhog, Rhox4b, Rpl11, Rpl13, Rpl19, Rpl21, Rpl26, Rpl28, Rpl28-ps1, Rpl29, Rpl30, Rpl31, Rpl35a-ps2, Rpl35a-ps3, Rpl35a-ps4,
Rpl35a-ps6, Rpl36al, Rpl36a, Rpl37, Rpl37a, Rpl37rt, Rpl38, Rpl39, Rpl8, Rps10, Rps15, Rps15a, Rps16, Rps17, Rps19, Rps2, Rps21, Rps23, Rps25, Rps28, Rps29, Rps4x, Rps5, Rps6, Rtraf, S100a9,
Sec61g, Selenow, Sem1, Sema3d, Serpina3g, Serpina3h, Serpina3i, Serpine1, Shisa4, Slc25a4, Slirp, Snapc2, Snrpd2, Snrpf, Sod1, Sparc, Ssu72, Stx1a, Svbp, Sys1, Tagln, Tamalin, Tex264, Tgfb1i1, Thap4,
Thoc7, Tmed1, Tmem108, Tmem120a, Tmem167, Tomm7, Tpi1, Trbc2, Tst, Txn1, Ubald2, Ube2m, Ubl5, Ubxn1, Uqcr11, Uqcrb, Uqcrh, Uqcrq, Vim, Wnt11, Yif1b, Zfp365, Zfp428, Znhit2

Study: GSE129198
